SPRY4
Homo sapiens, CM4AI KOLF21J CRISPRi Gene Perturbation Atlas, Harmonizome

Up-regulated genes (190):
ABHD14A, ABLIM1, ACSL5, ADAM7, ADAMTS16, ADAMTSL5, ADIRF, AGFG1, ALDH3A1, ANO7, AQP10, ARF4, ARPIN, ATP2B3, BATF2, BBS12, BRDT, BTBD9, BTLA, C19orf67, C1orf122, C6orf118, C9orf152, CACNG3, CAGE1,
CAPN15, CAPSL, CCDC142, CCDC17, CCDC177, CD163, CD5, CD8A, CDCA2, CDH10, CEP295NL, CFAP141, CFC1, CHD5, CHRFAM7A, CIB4, CIRBP, CLCNKB, CMPK2, CNOT4, CRYGB, CTSF, DBT, DERA, DLGAP2,
DMRT1, DMRTC1, DNALI1, DPRX, DRICH1, DYNLRB2, EFCAB12, EIF5B, ELSPBP1, EMC1, ENPP7, ETV3L, FAM120C, FAM178B, FAM181B, FAM186A, FAM90A12, FBXL8, FCGR3A, FKBP15, FNDC7, FRMD5, FRMD7, FUT6, FYB2,
FZD4, GBX1, GDF6, GGA1, GNA15, GOLGA8N, GPBAR1, GPR20, GPR25, GPR55, GPX2, HBZ, HCRTR2, HDC, ICAM4, IFT56, IGFLR1, IKZF4, IL1A, IL25, IQCF3, ITGA11, KCNJ16, KIF12, KMO,
LANCL3, LBHD1, LBHD2, LGALS3, LOC114841035, LOC124903233, LRRC15, MAMLD1, MAP1A, MBOAT4, MIOX, MIP, MS4A5, MTHFD1L, MUSK, MYEOV, MYF6, NDUFC2, NHLRC1, NOTUM, NPY2R, NTRK3, NWD1, OLAH, OR10G3,
OR2A25, OR2AG1, OR56A4, OR9A4, OSR2, OXER1, P2RX6, PARP9, PCDHGB3, PDGFRA, PIK3CA, PIN4, PNLDC1, PNPLA1, POF1B, POTEF, PPP1R3A, PRKAG1, PRPH, PRR20G, PRR29, PUSL1, RBBP4, RBFA, RPS23,
RTTN, SCEL, SCN10A, SCNN1B, SCNN1D, SDF2, SH2D6, SIGLEC7, SLC22A11, SLC25A41, SLC52A1, SLC6A12, SLC9C2, SMLR1, SPATA31E1, SPATA31G1, SPRR2F, SSR2, TACSTD2, TAF9B, TAFA3, TAS2R46, TCAP, THRSP, THUMPD3,
TMED9, TMEM242, TNFRSF19, TNNI1, TPTE, TRIM69, TRPC7, TTC16, UPK2, UQCR10, VWA3B, XKR3, ZNF24, ZNF568, ZNF628
